CRCGN017_MCF10A.TP53.M_24H:C12
Homo sapiens, Harmonizome dataset Carcinogenome Chemical Perturbation Carcinogenicity Signatures

lg100268 1.11 um perturbation at 24 h in MCF10A.TP53.M (Carcinogenome)

Set type: small molecule perturbation
Association: gene-small molecule perturbation associations by differential expression of gene following small molecule perturbation
Measurement: gene expression by L1000 assay

Increased expression (7):
TSEN2, TCEA2, PPP1R13B, KLHL9, LSM6, PRKCH, PSMD10

Decreased expression (7):
CD58, KIF14, RXYLT1, HSPA8, KRT14, PIK3C2B, PLEKHA5
